# LJP005 MDAMB231 3H-GDC-0980-10

Organism: Homo sapiens
Source: Enrichr library LINCS L1000 Chem Pert
Set type: genes differentially expressed after treatment with a drug or compound
Resource: https://clue.io/

Up-regulated or higher (51):
- ABL1 (ABL proto-oncogene 1, non-receptor tyrosine kinase)
- ANPEP (alanyl aminopeptidase, membrane)
- ARL4C (ARF like GTPase 4C)
- ATP6V0E1 (ATPase H+ transporting V0 subunit e1)
- CACNA2D2 (calcium voltage-gated channel auxiliary subunit alpha2delta 2)
- CCN5 (cellular communication network factor 5)
- CCNG2 (cyclin G2)
- CD55 (CD55 molecule (Cromer blood group))
- CDKN1B (cyclin dependent kinase inhibitor 1B)
- CPT1A (carnitine palmitoyltransferase 1A)
- CRISPLD2 (cysteine rich secretory protein LCCL domain containing 2)
- DDIT4 (DNA damage inducible transcript 4)
- DEPTOR (DEP domain containing MTOR interacting protein)
- DHRS3 (dehydrogenase/reductase 3)
- DLK1 (delta like non-canonical Notch ligand 1)
- DUSP4 (dual specificity phosphatase 4)
- EFEMP1 (EGF-like fibulin extracellular matrix protein 1)
- FBLN1 (fibulin 1)
- GAS6 (growth arrest specific 6)
- GDF15 (growth differentiation factor 15)
- GOLGA8A (golgin A8 family member A)
- GOLGA8B (golgin A8 family member B)
- GUSBP11 (GUSB pseudogene 11)
- HBP1 (HMG-box transcription factor 1)
- JADE2 (jade family PHD finger 2)
- JUND (JunD proto-oncogene, AP-1 transcription factor subunit)
- KRT8 (keratin 8)
- MDK (midkine)
- MXI1 (MAX interactor 1, dimerization protein)
- NEAT1 (nuclear paraspeckle assembly transcript 1)
- NFKBIA (NFKB inhibitor alpha)
- NIPSNAP1 (nipsnap homolog 1)
- NLRP2 (NLR family pyrin domain containing 2)
- NUPR1 (nuclear protein 1, transcriptional regulator)
- PBX1 (PBX homeobox 1)
- PDCD4 (programmed cell death 4)
- PEX11A (peroxisomal biogenesis factor 11 alpha)
- PLPP3 (phospholipid phosphatase 3)
- PRR15L (proline rich 15 like)
- PTGIS (prostaglandin I2 synthase)
- RAB31 (RAB31, member RAS oncogene family)
- RALGDS (ral guanine nucleotide dissociation stimulator)
- SCGB1D2 (secretoglobin family 1D member 2)
- SCGB2A1 (secretoglobin family 2A member 1)
- SCGB2A2 (secretoglobin family 2A member 2)
- SCNN1A (sodium channel epithelial 1 subunit alpha)
- SLC7A5 (solute carrier family 7 member 5)
- TFF3 (trefoil factor 3)
- TSC22D3 (TSC22 domain family member 3)
- TSKU (tsukushi, small leucine rich proteoglycan)
- ZNF586 (zinc finger protein 586)

Down-regulated or lower (77):
- AGTR1 (angiotensin II receptor type 1)
- NRN1 (neuritin 1)
- PHLDA2 (pleckstrin homology like domain family A member 2)
- PHLDA1 (pleckstrin homology like domain family A member 1)
- RPS4Y1 (ribosomal protein S4 Y-linked 1)
- NGRN (neugrin, neurite outgrowth associated)
- IGF2BP3 (insulin like growth factor 2 mRNA binding protein 3)
- MTERF3 (mitochondrial transcription termination factor 3)
- SPARC (secreted protein acidic and cysteine rich)
- KRT23 (keratin 23)
- EIF1AY (eukaryotic translation initiation factor 1A Y-linked)
- TIPARP (TCDD inducible poly(ADP-ribose) polymerase)
- KCTD12 (potassium channel tetramerization domain containing 12)
- CDC42EP3 (CDC42 effector protein 3)
- CD36 (CD36 molecule (CD36 blood group))
- FCMR (Fc mu receptor)
- LOC283683 (uncharacterized LOC283683)
- PRNP (prion protein (Kanno blood group))
- SNAI2 (snail family transcriptional repressor 2)
- CCND1 (cyclin D1)
- PDE9A (phosphodiesterase 9A)
- TNC (tenascin C)
- MIR22HG (MIR22 host gene)
- THBD (thrombomodulin)
- FN1 (fibronectin 1)
- LOC100505650
- DUSP6 (dual specificity phosphatase 6)
- UPK1B (uroplakin 1B)
- DICER1 (dicer 1, ribonuclease III)
- FOSL1 (FOS like 1, AP-1 transcription factor subunit)
- SH3BGRL (SH3 domain binding glutamate rich protein like)
- MSMB (microseminoprotein beta)
- GALNT14 (polypeptide N-acetylgalactosaminyltransferase 14)
- CDC25A (cell division cycle 25A)
- ACTN1 (actinin alpha 1)
- ITGAM (integrin subunit alpha M)
- SDC2 (syndecan 2)
- P2RX5 (purinergic receptor P2X 5)
- MYC (MYC proto-oncogene, bHLH transcription factor)
- H2AX (H2A.X variant histone)
- FABP7 (fatty acid binding protein 7)
- ANOS1 (anosmin 1)
- FRZB (frizzled related protein)
- JAG1 (jagged canonical Notch ligand 1)
- NKX3-1 (NK3 homeobox 1)
- COXFA4L2 (cytochrome c oxidase hypoxia associated subunit FA4L2)
- JMJD6 (jumonji domain containing 6, arginine demethylase and lysine hydroxylase)
- TMEM158 (transmembrane protein 158)
- RFTN1 (raftlin, lipid raft linker 1)
- FOXC1 (forkhead box C1)
- MYBL1 (MYB proto-oncogene like 1)
- SPINK2 (serine peptidase inhibitor Kazal type 2)
- STEAP1 (STEAP family member 1)
- A2M (alpha-2-macroglobulin)
- NXT1 (nuclear transport factor 2 like export factor 1)
- HBEGF (heparin binding EGF like growth factor)
- TCN1 (transcobalamin 1)
- MYH10 (myosin heavy chain 10)
- ELK3 (ETS transcription factor ELK3)
- RCAN1 (regulator of calcineurin 1)
- FAS (Fas cell surface death receptor)
- CYP1B1 (cytochrome P450 family 1 subfamily B member 1)
- GNAI1 (G protein subunit alpha i1)
- CCN2 (cellular communication network factor 2)
- AMD1 (adenosylmethionine decarboxylase 1)
- RRS1 (regulator of ribosome synthesis 1)
- TIGAR (TP53 induced glycolysis regulatory phosphatase)
- DDX3Y (DEAD-box helicase 3 Y-linked)
- NR2F2 (nuclear receptor subfamily 2 group F member 2)
- PELI1 (pellino E3 ubiquitin protein ligase 1)
- CCN1 (cellular communication network factor 1)
- CDK5R1 (cyclin dependent kinase 5 regulatory subunit 1)
- CP (ceruloplasmin)
- IKZF1 (IKAROS family zinc finger 1)
- GADD45A (growth arrest and DNA damage inducible alpha)
- LTF (lactotransferrin)
- SCGB1A1 (secretoglobin family 1A member 1)
